# RANBP6

Organism: Homo sapiens
Source: CM4AI KOLF21J CRISPRi Gene Perturbation Atlas, Harmonizome

Up-regulated genes (269):
KCNK18, BFSP2, PGA3, TCF23, PCDHGA3, KLLN, CSAG3, ETV2, UPK3B, ETV3L, CLNK, CCDC27, PPP1R14C, SAMD7, GJB1, ASB15, UQCC1, SCGB1D4, GAB4, CD68, STX11, IHO1, MB, FAM135B, PGR,
B3GNT6, SERTM2, KNG1, MTRF1, ALPK2, ZP2, MAGEA2, C16orf78, OR8D4, S100A5, AWAT2, PBLD, LVRN, ZNF728, LRRC49, SH2D3C, PFN3, C5orf46, PNPLA6, POLR3GL, PELI1, LRRC8C, SLC46A2, FGF16, SLC22A1,
TRIM56, GPBAR1, SLC6A4, KCNA1, LAMB4, OSTM1, FNDC8, GPX6, TTC34, HRG, PDE10A, GLYATL1B, TRAPPC6B, ZNF507, ADCY8, ANKRD30B, TRPC7, C19orf38, GJA3, RNF185, TRIM7, AWAT1, FAM240C, FAM133A, NT5C2,
STMN2, SNURF, ASB9, MC5R, GRIN1, PEX11B, GLT1D1, DIRAS2, TDG, TM4SF1, HOMEZ, TMEM106C, GABRD, FOSB, CDA, SPDYE3, KIAA1586, LRP4, NEFH, ITLN2, DEPDC1, TTLL11, RNF128, NUS1, P2RY6,
LAMP5, GPR101, ATOH7, DGKK, WNT9B, SLC30A2, ARRDC2, ZNF726, LOC124906892, THEM4, OPRL1, AMHR2, GOLGA8Q, CCDC42, GPRASP1, CLEC3A, HERC6, SLC28A3, ZNF396, SLC25A12, AKR1C2, MOS, CATSPER1, SLC7A8, PCDH8,
LRRC24, PKHD1L1, ZFYVE19, CYP2J2, LRRC25, NEK5, TMIGD2, SLC35G5, TMEM256, LCN15, VTCN1, ALDH1L2, FOLR3, DYNC1LI2, CRH, GDF6, ALDH8A1, PHOSPHO1, PTGDR2, EVPLL, SPEM1, C1orf146, VAV1, WNT7B, POSTN,
FUT6, DBI, ASPG, PCDHA2, NXF2B, PHYHIPL, SLC32A1, LMX1B, RBM20, RDH14, HTRA4, GIMAP4, MMP10, RNF113B, MOV10, ACAN, YBX1, FAM185A, TMEM74B, GLRX5, BHLHA9, ZNF436, ACKR2, LIM2, EREG,
HAL, FOXL1, KCNE4, BNIP1, CEBPE, PF4V1, CLEC5A, CLEC18A, SYNE1, PLD3, HGD, DEUP1, ISL1, CGB7, NPM1, CCL5, PROC, RBMXL3, MYOCD, CCDC83, OR56B1, CCL15, SEMA5B, MS4A2, PDC,
C8orf48, OR52K1, CAMK2N1, GPR151, RAMP3, ARL5C, ROPN1B, FGF9, NAA11, CDRT15L2, RGPD5, SEMA3G, RAMAC, COL20A1, ACTL10, SELP, CD79A, DCAF8, PRELP, MTO1, DDX43, CD300E, GRAP, TSPAN8, TRADD,
COL6A3, HMX1, APOBEC3H, CD52, CXCR6, LHX2, CFAP206, CTSW, HPGDS, GREM1, AIPL1, AGT, CD274, SPATS1, PLB1, CRYL1, PSORS1C1, NPIPA3, ANKRD2, SIRPB2, MAMDC4, SYT5, CYP4A11, ASCL1, NUDT4B,
PCDHAC2, GNAT3, CUL1, DRD1, E2F4, MPPE1, OR5H14, AKNAD1, MLKL, LRIF1, C8orf34, LCNL1, H3-5, GTSF1, NLRP3, TMEM45B, HP, CATSPERZ, OTP
